Organism: Homo sapiens
Source: Harmonizome dataset LINCS L1000 CMAP CRISPR Knockout Consensus Signatures
Set type: gene perturbation
Association: gene-gene associations by differential expression of gene A following perturbation of gene B
Measurement: gene expression by L1000 assay

Increased expression (250):
IFI27, IFI44L, MX1, PLK2, ISG15, DNAJA3, PHLDA1, S100A9, RSAD2, IFIT3, COG7, ANXA1, IFIT1, LITAF, TRIM22, TACSTD2, S100A8, CXCL8, TNFSF10, S100A10, GNAS, FABP4, BAMBI, OAS2, PTGER4,
FXYD3, IKBKE, TUBB2A, UCHL1, DEFB1, PRKAR2B, ADH1B, KDM3A, HERC6, IFI6, ADM, MYO1B, STOM, CXCL12, KYNU, ADIRF, CDKN1A, FIS1, TFRC, S100A7, CYP4B1, RND3, GABRP, CYP1B1, FN1,
AREG, TFPI, TRIM29, ANXA2P2, CA2, TM4SF1, LCN2, OAS3, ATF3, SPRR3, MGLL, LHFPL6, UBE2L6, MCL1, FABP5, CD59, ATP6V1G1, CAST, CDH1, NCOA3, GADD45A, CRABP1, XAF1, KRT23, OAT,
TBX2, IFI44, GUSBP3, PAPSS2, ABLIM1, IFIT5, SELL, PI3, ECM2, LAMP3, TRIB2, ACKR3, DAXX, EMP1, XIC, IL1RN, IFIH1, SGK1, DNAJB9, SLC6A14, NPY1R, DKK1, RIPK2, KLF2, NT5E,
KRT13, DYNLL1, FGF1, KRT5, SLC5A6, DDX21, TUBB6, ADD3, RBMS1, CSTA, IER5, TMEM140, IFITM1, CLEC3B, BSDC1, DNM1L, NMRK1, CFB, RIGI, KRT15, THBS1, MIR22HG, ISG20, HSPA1A, OAS1,
CD58, CSRP2, TPBG, GPM6B, ASS1, EFHD1, MAP1LC3B, HLA-F, NIBAN1, ASXL2, CCNG1, HLA-B, CLINT1, TMEM255A, SLPI, LGMN, ASAP1, CTSD, DUSP5, PRPF4, PPL, RAB9A, ANXA2, OSBPL9, HSPA5,
PSIP1, ASAP2, SAT1, HMBOX1, ZNF512B, CNOT4, LXN, PPP1R15A, SH3YL1, LPAR6, MX2, ALDH1A3, PELI1, YPEL5, VCL, GPNMB, IRF9, ERAP1, STAT1, KRT19, TAP1, AHR, MSMO1, PTPRK, AQP3,
ABCG2, KRT14, PLS3, STX3, SP110, PRRG1, TTC9, OSER1, LPAR1, ZNF652, SP140L, CEP15, GRB7, RAP1B, AZGP1, AKR1C2, CCN5, GATA3, SERPINA3, ELF1, JAG1, ZC3H12A, MT1E, ABCA8, TLR4,
GALNT3, C1orf54, KLF6, TCTA, HBB, CRYBG1, PXDN, NTRK2, KCNS3, IFNGR1, SLC2A10, RRAGD, CHST15, CD52, TRIM14, THBS2, GUCY1A1, STC2, GPRC5A, FEZ1, SP100, CHI3L2, OXA1L, PBX3, CTSS,
CES1, HLA-C, MAFF, PLSCR1, LMO2, PMAIP1, MKNK2, EIF5A, FOS, DCN, ITIH5, TJP2, ZMAT3, TLE4, FRMD4B, IFIT2, C2CD2, HBD, JCHAIN, ARMCX1, PDZD2, PTHLH, CAV2, TSC22D2, EIF2S3

Decreased expression (248):
PCP4, CD320, STXBP2, TFF3, HS2ST1, IMPA2, SELENOP, RPS4Y1, CHKB, CDC20, TIMM9, HOXB6, CST3, BCHE, NUSAP1, AGR2, APMAP, COQ8A, TXNIP, BIRC5, E2F2, DLGAP5, TPSAB1, ZBTB18, NSMF,
TSPAN8, SLC37A4, CNPY3, KIF20A, TPI1, KDM5D, PTH2R, CALCA, TMEM106C, EFHD2, NDRG1, SPARCL1, NNMT, PRUNE1, CDK5RAP3, PIN1, SF3A2, CXCL9, PIMREG, TMEM176A, TMEM176B, GLUL, COPS7A, SFTPB, PGC,
RNASEH2A, USP7, NMU, YEATS4, HLA-DPA1, CDKN3, CIT, SMARCB1, EIF1AY, WT1, LMNB2, RAMP1, LSM2, DLK1, CPS1, ALDH2, RHOA, CEP55, TGFB1, ASF1B, SLC39A4, TBCD, DES, STUB1, MAGEA3,
CRLF1, SUB1, MCM5, CDC42BPB, CDT1, CEBPA, GRB14, ARHGEF10, TOP2A, SMTN, SNRPB, XAB2, SLC29A1, AURKB, CCNB2, NINJ2, COL6A2, CTSZ, NRGN, COMP, PNPLA6, MAMLD1, PMF1, LPCAT1, NECTIN3,
CCL21, RAB20, SLC7A8, TECR, NUCB1, DSP, HMGB3, KLHDC3, MMP2, PRR15L, SCNN1A, LGR5, GNAO1, CRISPLD2, CNOT3, VPS72, GSTA4, WDR7, ENPP2, SKIC2, SLC25A11, NTS, TLN1, YWHAE, UBE2S,
GGA1, CALR, FXYD6, SFTPA2, TARDBP, VWA1, CDH17, MAOA, MAZ, NBL1, SF3B4, HDGF, PUF60, NEK2, PGAM1, CDCA3, PTPN2, PAEP, SMCO4, CENPB, MSLN, DDX3Y, SLC3A1, TRIP13, PKN1,
FASN, PFKL, FLOT1, ADISSP, RRBP1, PTMS, PPP2R1A, RAB33A, RAD23A, RAPSN, TYMS, LUC7L3, GNPAT, DVL1, PRKCZ, CD1E, TIMM17B, NPTX2, ALDH1A2, C7, KLHDC2, DDAH1, TMEM14A, LOXL1, NOVA1,
ARRB2, CCL19, DYNC1H1, ABHD14A, LIG1, ENO3, PSPH, MAT2A, ACSL5, FCER1G, TTC3, TRIM28, SAC3D1, NKX2-1, MS4A6A, TAGLN, ENO2, INTS1, LMNB1, PCSK1, EPHX1, SRD5A1, RERE, PRRC2A, TACC3,
BCAT2, SNRNP70, FOXM1, POMZP3, PAXIP1, FOLR1, FASTKD3, OIP5, EXOSC7, ADCY2, HSD11B1, VIL1, DEGS1, NSG1, FOXE1, PPP1R13B, MAGEA12, COL6A1, DEK, HGSNAT, TRPM4, CDK2AP2, IGFBP4, SFTPC, CST4,
ANP32E, FLJ22184, POLD2, THAP7, TIPRL, IGFBP1, THOC6, IRAK1, KRT2, STX1A, GRINA, BRD4, GADD45GIP1, GRK2, COL18A1, PMM1, HMGB1, CAMK1, UAP1, PLD3, TMSB15A, CENPM, PTP4A3

Gene list: CHD7
chromodomain helicase DNA binding protein 7. This gene encodes a protein that contains several helicase family domains. Mutations in this gene have been found in some patients with the CHARGE syndrome. [provided by RefSeq, Jul 2008] (NCBI Entrez Gene Database, 55636)
Link: https://ncbi.nlm.nih.gov/gene/55636
